Organism: Homo sapiens
Source: Enrichr library LINCS L1000 Chem Pert
Set type: genes differentially expressed after treatment with a drug or compound
Resource: https://clue.io/

Up-regulated or higher (170):
ABHD4, ACAT2, ACKR3, ADGRG1, ADIRF, AHNAK, AHNAK2, AIF1, AKR1C1, AKR1C2, AKR1C3, ALDOC, ANXA4, AOPEP, APOD, BLVRB, BNIP3L, BTG1, C1R, C1RL, C1S, CALCOCO1, CAPN1, CBLB, CCN3,
CCNG2, CD55, CDH3, CDKN1C, CELF2, CFB, CFD, CFLAR, CLDN3, CLDN7, CRABP2, CRYAB, CTSA, DDR1, DDX17, DEFB1, DEPP1, DHCR24, DNAJC6, DSP, EFNA1, ELF3, EPHX1, ERBB4, F13A1,
FADS2, FBLN1, FBLN2, FDPS, FEZ1, FOSL2, FRY, FTH1, GLRX, GLUL, GM2A, GPNMB, GPX3, GRN, GSN, H2AC6, H2BC12, H2BC5, HBP1, HLA-E, HMGCS1, HMOX1, HSPB8, ID2, IFI27,
IFI6, IFIH1, IFITM1, IRF9, ISG15, ITGB4, JUP, KLHL24, KLK10, KRT19, KRT6A, KYNU, LAMP2, LCN2, LEPR, LIPA, LSS, LTBP1, LXN, MARCHF6, MME, MSMO1, MTSS1, MUC1, MYL9,
NDRG1, NEU1, NMRK1, NOTCH3, NPC1, NUPR1, OPTN, ORAI3, P4HTM, PAPSS2, PBXIP1, PDCD4, PDGFD, PDZK1IP1, PI3, PIK3C2B, PNRC1, PPL, PROS1, PRSS8, PYCARD, QPRT, RAB5B, RARRES1, RARRES2,
RASGRP1, RASSF2, RIOK3, S100A14, S100A4, SAT1, SC5D, SCD, SH3BGRL, SLC2A3, SLC67A1, SLC7A7, SLPI, SOD2, SOX4, SPAG4, SPINT1, SPRR1B, SQLE, ST6GALNAC2, STC1, SULF1, SYNE2, TFPI, TIMP2,
TM7SF2, TMEM45A, TMOD1, TNFAIP2, TNS3, TP53I3, TPP1, TRIM16, TRIM22, TRIM29, TSC22D3, TSKU, TTC39A, UCP2, VAT1, VNN1, VTCN1, WIPI1, XIST, YPEL5

Down-regulated or lower (152):
ABCE1, ANP32E, ASF1B, ASPM, AURKA, AURKB, BAZ1A, BCHE, BIRC5, BOP1, BUB1, C1QBP, CCN1, CCNA2, CCNB2, CCND1, CD320, CDC20, CDC25A, CDC6, CDCA3, CDCA8, CDK1, CDKN3, CENPA,
CENPF, CENPN, CENPU, CEP55, CKS1B, CKS2, COL9A3, COTL1, CSE1L, CTPS1, CYTL1, DBF4, DDAH1, DDX39A, DKC1, DLGAP5, DLK1, DTL, DUSP2, DUSP6, ECI2, EGR1, EGR2, EIF4EBP1, EMG1,
ESPL1, EXO1, EXOSC2, EZH2, FABP5, FBL, FEN1, FOSL1, FOXM1, GAL, GART, GINS1, GINS2, GTSE1, H4C3, HJURP, HMGB2, HSPD1, IFRD2, IPO5, KIF14, KIF20A, LBR, LDHB, LIG1,
LMNB1, LMNB2, LSM7, MAD2L1, MAK16, MCM10, MCM2, MCM3, MCM4, MCM5, MCM6, MCM7, MKI67, MRPL15, MSH6, MTHFD2, MYBL2, MYCBP, NCAPG, NCAPH, NETO2, NME1, NOLC1, NOP56, NPM1,
NPM3, NPY, ODC1, PA2G4, PAICS, PARP2, PCLAF, PCNA, PFAS, PHGDH, PHLDA1, PLK1, POLE2, POLR3K, PSAT1, PSMG1, PUS7, PYCR1, RANBP1, RFC3, RRM1, RRM2, RRS1, RTN1, SHCBP1,
SLC20A1, SMC4, SNRPB, SPDL1, SRM, STEAP1, STUB1, SUV39H1, TACC3, TDP1, TIMM13, TMEM158, TMPO, TNC, TOP2A, TPX2, TRIM28, TRIP13, TSR1, TYMS, UAP1, UBE2C, UBE2S, USP1, VIM,
VRK1, ZWINT

Set: LJP006 MCF10A 24H-WZ-4-145-10
